CPC001 HCC515 24H-rs 17053 hydrochloride-10.0
Homo sapiens, Enrichr library LINCS L1000 Chem Pert

Set type: genes differentially expressed after treatment with a drug or compound
Resource: https://clue.io/

Up-regulated or higher (131):
A4GALT ABI2 ABI3BP ABL1 ABR ADCY2 AGO2 AKR1C2 ANGPT2 ANKRD12 ANP32A-IT1 ANXA2P1 ARHGAP28 ASRGL1 ATP6V0E1 ATXN10 BATF BCR BTF3P11 C5 CA12 CACNA1D CACNG4 CACNG5 CACYBP
CALU CAPN10 CAV2 CAV3 CBFA2T2 CBLL1 CCDC22 CCKAR CCL25 CCNA2 CCR9 CD244 CDC20 CDH3 CDHR1 CDK4 CERS4 CFAP45 CFP CGGBP1 CHRDL1 CHRND CIZ1 CLEC4A CLPX
CLTA COL1A1 COPS7A COQ8A CRBN CREB1 CRISP1 CUL5 CYP1A2 DAZAP2 DCAF10 DCTD DDX18 DENND2D DHRS7 DLEC1 DLGAP1 DLGAP4 DMPK DNMT3L DSG2 DSTNP2 DTL EDA EDEM3
EEF1D EEF1E1 EIF3A EIF4E ELAVL1 ELP4 EP300 EP400 ERLIN1 ESR1 ETV2 EZH1 FAM53C FBXL12 FFAR2 FRS2 FSCN1 FTSJ1 GATD3 GBE1 GPR12 GREM2 GRM7 HDAC5 HEY1
HIGD1B HIGD2A HNF4G HSD17B11 KIAA0753 LINC03124 LOXL1 LSM14A MARS1 NABP1 NAXD NOTCH1 PCDH1 PHKB PKP3 POLD4 POLE2 PPIA PTK2B SDHAF3 STK10 SYK SYNGR3 TAX1BP1 TBC1D1
TKFC TM4SF1 TMEM258 TRIM13 UBQLN2 VWA7

Down-regulated or lower (207):
GK, DSN1, HBS1L, ADAMTS9, EPHA4, FBXO5, NENF, CALU, HTR3A, C7, HLA-DMA, KCNJ12, AURKA, CD55, GPM6A, PAFAH1B3, ZNF862, TIMM17B, HIF1AN, UBE3C, GPX7, ATP6V1D, ARFGEF2, CLSTN1, H2AC6,
ADAM5, ANKRD12, CCNK, CDC42EP3, ACTR5, HPCA, INHBE, PUF60, ARAP3, LSR, DAXX, CADM4, TSLIG2, PPP1R13B, ACTA1, PDE4DIP, ASNS, BCL6, EIF4EBP1, CIAO3, LAGE3, FLJ11292, ABCD1, DCAKD, TGFBR2,
LINC01565, AMBRA1, PIGB, SINHCAF, BTD, RPN1, COL18A1, CNOT4, CCPG1, COL4A6, CACNG2, PAICS, HUNK, CHST3, ASB1, GAS7, ITGA2B, BACH1, FRAT2, ANO10, ARL1, DEGS1, GFRA3, GPRASP3, ANKLE2,
COCH, GFI1B, ALOX12, ADCK2, DPF2, FGFR2, MBTPS1, IKBKE, CDC14B, ASGR2, BTN3A1, COX5B, JMJD6, DYNC1H1, CDH6, CD164, PHC1, H2AC4, RAB31, GDF2, DOT1L, APAF1, GAS2, HOXC4, WASF3,
PPWD1, PTPRC, AP4S1, IL16, GNAS, DUSP3, PTK2, CDH18, CACNA1I, DNAAF1, DDX27, ADGRA2, ANXA3, CLTC, ACTB, APPBP2, ASTN1, AGGF1, GNB3, NRP1, HUS1, CBLB, CTNNA1, ANKHD1, FXYD3,
ACSBG1, ADRB2, ADAMTS2, COL11A2, CES3, EED, H2AC8, DNASE1L1, GUCY1A2, HROB, HLA-DRA, CYP2C9, H2BC5, CDC16, ARMC8, ATP8B4, CHD9, ARHGAP26, SATB1, ADCY1, ZC2HC1C, CDKAL1, PTPN21, AMD1, AOAH,
HMGCS1, RRN3, ALOX12B, AKR1C1, FERMT2, BRAP, AVEN, CNN3, FAM13A, ALAD, ELOVL5, DBN1, CDKL5, ARSB, CD47, FUBP1, ALX3, DICER1, COPE, COL5A1, GABRG2, CACNG1, DHRS7B, FOLH1, HAMP,
ALOX5, ADAM3A, HCN2, TIMM10B, BCL2, STAT5B, LAMA3, HNRNPC, GRM8, DNAJC1, ESRRA, ADGRE3, TRAM2, CRYAB, LINC00574, CETP, IL1B, EID1, GMIP, CYP3A5, EPHA3, SACK1E, C22orf46P, EGFR, OXCT1,
LINC00652, ADAMTS7, AMH, DDOST, APOA1, LRRC41, DFFB
